Set: Methylprednisolone succinate_SW480
Species: Homo sapiens
Database: Harmonizome dataset Tahoe Therapeutics Tahoe 100M Perturbation Atlas
Description: Methylprednisolone succinate perturbation in SW480 cell line (Tahoe Therapeutics)
Set type: drug perturbation
Association: gene-drug perturbation associations by differential expression of gene following drug perturbation
Measurement: gene expression by RNA-seq

Increased expression (100):
NKD1 HNRNPA2B1 MGAT5 CDH13 NAV2 ATXN1 ANXA2 SLC2A1 MAML2 ROBO2 ETNK1 DCBLD2 PPFIBP1 DST RAD51B MACF1 ZBTB20 AXIN2 RUNX1 ANLN SNTB1 ROBO1 ESYT2 PLEC PTPRN2
NEBL CD46 HDAC4 RLIM CDKAL1 OGT SEMA3A AOPEP SLC5A3 EXOC4 DSPP YEATS2 ANKRD10 TBC1D22A GBE1 KIZ MED13 ABHD2 MACC1 TNS3 SMOC2 ANXA3 SDK1 IGFBP3 MRPS6
EEF1A1 GNPDA1 FYN BIRC6 TNIK PROX1 CENPF ECT2 CNOT1 SNX9 TBC1D5 NCEH1 FNIP1 PCSK5 WNK1 DHX15 RERE SPTBN1 GMDS SPATA13 SYNE3 PTPN14 AFDN TNNC1 DDX3X
TBL1XR1 FAT1 KRT19 DNAJC15 CDK8 MAT2A OXR1 FHIP1A TRA2B CEP250 VOPP1 CTBP2 AKAP9 ANKRD28 ANKRD36 MTCL1 AGAP1 LRMDA CDK5RAP2 ITPRID2 KDM6A UBA6 LRP6 GLI3 DAND5

Decreased expression (100):
GAPDH, TMSB10, RPS27A, UBC, EEF2, ENO1, PTMA, RPS6, RPL23, NPM1, HSP90AB1, HSP90B1, RPS12, RPS19, AHNAK, LOC102724023, ACTG1, RPS24, RPS3, SYT1, KRT8, RPL32, EIF4A1, HSPA5, VIM,
RPLP2, RPS8, HSP90AA1, RPLP1, RPL36A, RPL5, JUN, RPS4X, PKM, PCBP2, PABPC1, MT2A, TPT1, EIF1, EGR1, NAP1L1, TMSB4X, RPL18, RPS23, S100A10, RPS5, RPS13, ARL6IP1, RPL35A, RPL26,
LOC112694756, RACK1, LDHA, PRRC2C, RPL37, RPL8, POLR2A, RPL4, IPO7, DUSP6, CTNNB1, S100A6, IER3, RPL36, RPL7A, PDIA3, SLC38A2, RPL37A, H3-3B, PFN1, RPS15, RPL19, HSPD1, CCT4, UBB,
RPL31, SRRM2, SOX4, EIF3M, RPS21, MYL12A, RPL34, XRCC5, PGK1, RPL28, POTEF, YWHAB, MYL12B, CBX3, GARS1, EMP1, PERP, RPS17, RPL9, GLG1, EIF5B, AKAP12, DNAJC5, ACTN4, CBFB
